CPC006 HA1E 6H-hki-272-10.0
Homo sapiens, Enrichr library LINCS L1000 Chem Pert

Set type: genes differentially expressed after treatment with a drug or compound
Resource: https://clue.io/

Up-regulated or higher (86):
AASS, ABCA4, ACTG1, ADCYAP1, ADH5, AK2, ALDH3A2, ANK2, APBA1, ARHGEF3, ARID4B, BTBD2, C2CD5, C5, CA12, CALM3, CCL25, CCR9, CD6, CDH3, CEP76, CFH, CHRDL1, CLPX, COL1A1,
CPD, CRISP1, CTF1, DLGAP4, DSG2, EPS8, ERG, ESD, ETV2, FBXO9, FOXC2, GPR22, GYS1, HDGFL3, HEMK1, HGD, HIGD2A, HLF, HNF4G, HNRNPH2, HSD17B11, HSPH1, HTR5A, IGHM, ITGB3,
JPT2, KAT7, KDM6A, KHDRBS3, LAP3, MNAT1, NAXD, NOSIP, NOTCH1, NPBWR2, NR2F6, PLCE1, PMP22, PMPCA, PNLIPRP2, POLR1HASP, PPFIBP1, PRY, PTK2B, SMC1A, ST3GAL6, TANK, TRIM13, UBE2C, WASHC3,
ZNF783, ZNF839, ZNF84, ZNF93, ZNHIT1, ZNRF4, ZP2, ZPBP, ZRSR2, ZZEF1, ZZZ3

Down-regulated or lower (43):
ACKR4 ANAPC5 ARHGAP25 ARHGAP33 ATP5MJ ATXN10 BMAL1 CALM1 CCDC33 CCDC40 CDKN2D CLEC7A DAXX DCP1A DDX3X DNAJC16 EED EGFR EIF5A ENPP2 ETF1 FDFT1 GABRA4 GTF2E2 HAX1
HBB HESX1 IFT81 ITIH4 LHCGR LPCAT4 MAPKAPK2 NRP1 NUS1P3 PPID RASA1 RECK RUVBL1 RXYLT1 SPAG7 STAT5B TMEM248 TP53BP1
